# Interplay Perturbations Local Neoplasms GSE47735 1

Organism: Mus musculus
Source: Enrichr library RNAseq Automatic GEO Signatures Mouse
Set type: genes differentially expressed between conditions of a GEO RNA-seq study

Up-regulated or higher (250):
Abcc4, Abtb2, Acsbg1, Actn1, Acvr1, Adamdec1, Adamtsl4, Adgre5, Adgrf5, Agpat2, AI661453, Akr1b8, Alcam, Aldh1a3, Amotl1, Ano1, Antxr2, Anxa1, Anxa2, Anxa3, Anxa5, Anxa8, Areg, Arg1, Arhgef40,
Atp2c1, Axl, Bfsp1, Bgn, Bhlhe40, Bicc1, Bmp5, Bnip3, Bpgm, Ca8, Capg, Capn2, Capns1, Carmil1, Cd55, Cd9, Cd93, Cdk18, Cdkn2b, Cemip, Cgnl1, Ckb, Cldn4, Clic4, Clu,
Cnot12, Col12a1, Col18a1, Col1a1, Col1a2, Col3a1, Col4a2, Col5a1, Col5a2, Col6a3, Col6a4, Ctsc, Cwh43, Cxcl14, Cxcl16, Ddah1, Ddit4, Dgat2, Dnaaf9, Dock4, Duox2, Duoxa2, Dusp1, Dusp4, Dusp5,
Egfr, Egr1, Nbl1, Epg5, Epha2, Ereg, Ero1a, Ets1, F2r, F3, Fat1, Fbn2, Fer1l4, Fgd3, Fhl2, Flnb, Fn1, Fndc3b, Fzd1, Galnt3, Gch1, Gcnt1, Gcnt4, Ggh, Git1,
Gja1, Gjb4, Gnb4, Gpr137b, Gsta1, Gsta4, Gsr, Hmgcll1, Hoxd8, Hs3st1, Hsd17b7, Hspg2, Igfbp3, Igfbp7, Igsf23, Il1rl1, Il1rn, Il4ra, Itga2, Itga3, Itga6, Itgav, Itgb3, Itgb4, Itgb8,
Elk3, Kctd11, Krt18, Krt7, Lama3, Lama5, Lamb3, Lamc1, Lamc2, Ldlrad4, Ldlrap1, Lox, Loxl2, Lsr, Ly6a, Ly6d, Ly6g, Hgf, Mex3c, Mgat4a, Mmp10, Mmp9, Mpzl2, Mrc2, Myl12a,
Myo1c, Myof, Nabp1, Ncmap, Ncoa4, Nek7, Niban2, Nid1, Nid2, Nrg1, Nt5e, Pappa, Pdgfra, Pdlim7, Pear1, Pgap1, Pgk1, Phlda1, Phldb2, Pik3cb, Pim1, Pin4, Pitpnc1, Pla2g4a, Plat,
Plau, Plaur, Plek2, Plekhg3, Pmaip1, Pmepa1, Pold4, Ppfibp1, Prl2c2, Procr, Prrg4, Prss22, Ptgs2, Ptk7, Pxdn, Rab31, Rcan3, Rdh10, Ret, Ripk3, Rnf39, Rps6ka4, Rtn4, Runx1, S100a11,
S100a14, S100a16, S100a6, Samd5, Scube1, Sema7a, Septin11, Serpine1, Serpinh1, Sh3kbp1, Sh3pxd2b, Shb, Slc16a3, Slc4a11, Slc60a1, Smox, Snx29, Sod3, Sparc, Spns2, Spon1, Sprr1a, St3gal6, Stc1, Suox,
Syt8, Tc2n, Me1, Tcf23, Tgfbi, Tgfbr2, Tgm2, Thbs1, Tle4, Tm4sf5, Tmem92, Tnc, Tnfrsf11b, Tnfrsf12a, Tnfrsf23, Tpm4, Trim29, Trim6, Trpa1, Tuba1c, Txnrd1, Vcan, Vopp1, Wnt5a, Wwc1

Down-regulated or lower (250):
Atp11a, Crebrf, Fmn1, Pdk4, Pals2, Satb2, Prxl2a, Tle3, Zdhhc17, Nuak2, Arsa, Hoxb5, Maoa, Mal, Rpl17-ps8, Ctss, Phlpp2, Naip3, Mideas, Inpp5j, Lrrc42, Erlin1, Sult1d1, Oas1g, Ugt1a2,
Sp100, Pla2g3, Selenbp1, Cyp2c55, Sema6a, Setd1a, Osbpl7, Actg2, Mctp2, Ces2c, Nr3c2, Rsrp1, Hoxa10, Gm15376, Mier1, Dgkh, Slc4a7, Vwa5a, Rnf167, Mpst, Des, Pld1, Akr1c14, Cdk5rap2, Epb41l3,
Atoh1, Tmem171, Gal3st2, Kctd17, Nlrp6, Gsdme, Gm5431, Plscr4, Clec2h, Ano9, Irs2, Btnl1, Irgm2, Akap9, Rnf217, Trpm4, Cdc42ep3, Gigyf2, Ugt2b5, Usf3, Cyp3a13, Pcx, Hoxa9, Kazn, Setd7,
Gpr160, Prnp, Gramd2b, Yipf1, Tom1l2, Txlng, Phyh, Ifi47, Slc16a1, Churc1, Tcf7l2, Abat, Prpsap1, Mtmr4, Abhd6, Gsdmc3, A1cf, Erbin, Scd1, 1810065E05Rik, Slc27a4, Gbp7, Vipr1, Tagln, Slc5a1,
Nck2, Sorl1, Dpyd, Hsd17b2, Nhlrc2, Apol10a, Adtrp, Btnl5-ps, Fabp2, Ccser1, Siae, Cpq, Gal3st2c, Btnl6, Nxpe4, Stard5, Fgfbp1, Helz2, Aoc1, Sgk2, Slc13a2, Ethe1, Nedd4l, Synpo, Dhrs3,
Tmt1b, Gm20605, Guca2a, Slc35d1, Fcgbp, Papss2, H2-T3, Ihh, Vdr, Saa1, Rel, Slc16a5, Prkce, Cytip, Tsc22d3, Ank3, Zfp970, Klf4, Srcap, Rhot2, Fgfr2, Iqgap2, Nlrc5, Thrb, Slco2a1,
Slc1a5, Mat2b, Abcg2, Papss1, C3, Crebl2, Sectm1b, Ca4, Gm15374, Atp2b4, Dio1, Mier3, Slc4a2, B2m, Adra2a, Aqp8, Myo19, Zfp871, Selenop, Oasl2, Fbxo32, Tdrd3, Clmn, Cyria, Vmn2r55,
Synm, Ttf2, Tspan3, Rnf152, Dmd, Lrig2, H4c8, Mat2a, Ly75, Slc20a1, Slc22a1, Dyrk2, Vsig2, Ilf2, Muc4, Rab27a, Isx, Cnn1, Ipp, Ptgr2, Gas6, Hadhb, Mfap1a, Nipsnap1, Gpt,
Zg16, Slc26a3, Pitx2, Synpo2, Clic5, Hsd3b3, Cryl1, Snph, Ahcy, Slc9a3, Ugt1a1, Pgm5, Clec2e, Dhrs11, Sp4, Etfbkmt, Ugt1a6a, Muc3a, Lypd8, Siral2, Elmod3, Dclk1, Tst, Clca1, Sema4a,
Sppl2a, Csrp1, Tfrc, Aldh1a1, Large1, Asb13, Btnl4, Neurl1b, Myh11, Kctd12, Acta2, Hps5, Tns4, Tyw1, Tmt1a, Fam3d, Smim24, Myl9, Trpm6, Mep1a, H2-Q2, Kpna2, Xrn1, Slc26a2, Sult1b1

Study: GSE47735
